Organism: Homo sapiens
Source: Enrichr library L1000 Kinase and GPCR Perturbations
Set type: genes differentially expressed after knockdown, knockout, mutation or overexpression of the named gene
Resource: https://clue.io/

Up-regulated or higher (300):
GAD2 TTLL4 HR44 SHPK KCNJ10 CCDC121 NSG2 NUFIP1 COL19A1 RPL13 HNRNPA3P1 IHH CCZ1 CACNB2 SLC6A2 ANKRD40CL CST8 RPL7 PRO2964 KCNMB3 PDE6A NRL GPR32 S1PR2 CMA1
KXD1 CLK3 NPHP1 RPL10 IDH3G TACR2 HOXA2 CTAGE11P ESRRB NUMB HCRT AGTR2 GAL3ST1 LZTS1 CCL1 OR7E19P NPHP4 QSER1 TULP2 GRIK3 OR2J2 TRAF2 NOVA2 RPS14 CNNM2
DENND6B OPN1SW MPV17 GRID2 MAN2C1 ECE2 CYLC1 CACNA1G FAM204A DTNB SYNGR4 ARL15 EYA3 CAMK4 DHX34 DELE1 LOC729799 PMCHL1 CA7 IFNA17 WSCD2 DLEC1 ADAM30 HEYL LOC100130354
TRPV5 SP3P FER1L4 RFX3 IL1RAPL2 OR7A17 RPL31 TAS2R9 KIAA1654 SLC1A7 EPS15L1 CDK5R1 TRAPPC12 GPR21 ZFR2 TMC7 SCAMP1 DOC2A DNAH9 ATG4B VAMP2 ZNF550 RPS27 HHLA2 LOC100131532
RCVRN GPR162 LRP2BP MAU2 CHRNB3 DRC3 KCNE1 GPR63 NOS1 TACR1 TBC1D1 KIR2DS1 ZNF235 MLLT10 SENP6 GAPDH GTF3C2 LPCAT4 RPL30 ULK4 GUCY2F SIRPB1 PVT1 SIGLEC8 GPR25
OR2F2 IKZF4 TAS2R8 H2BC13 PPP5C CNTNAP3B NCOR2 SLC6A13 RPS4X WNT10B MBL1P LCOR PLA2G2E TEX13A RPS10 LGALS13 USH2A GRM6 CSNK1G1 TEX11 SCARB1 EPM2A ADAM22 SPAST NUDT7
LOC441601 BTNL2 GALR3 CHRNE SLC9A3 SPRYD7 SLC8A1 CFAP46 HSF2BP GUCA2B HTR1E GRM7 H4C2 HCG4B ADAM11 UBE3A NOS3 VWA8 RBM26 ABL2 VDR TSPAN2 MTM1 GARNL3 NDUFAF7
TBC1D2B EFHC2 BTG4 B3GALT1 NHEJ1 HTR6 SLITRK3 SLC12A5 RITA1 PIWIL2 DNASE1 MED31 TAAR5 MST1L MTOR CCDC82 RPL10L CERNA1 CACNG2 KPNA6 ZMYM5 HIC1 GNAT1 MAS1 LOC730227
SPINT3 POFUT2 BPY2 STAMBPL1 TRAV8-3 NT5DC3 RPS28 ISG20L2 IL9R PHLPP2 CCDC33 KCNN3 NPY2R HUNK MTNR1A RPS18 H2AC4 PTPN2 HTR4 KRT38 TRIM10 GABRR2 CEACAM3 POU6F1 RPL9
YIPF4 PRELID3A MLNR SEZ6L KIF25-AS1 PTTG2 FGF22 RPLP1 KLRA1P RPS13 GNPTAB LIM2 ZCCHC4 TUBGCP2 KLHL22 CASS4 H3C1 MAGOH2P ATXN8OS GRIN2A RPLP0 DCLK2 RAVER2 LINC00588 PDE12
DNAH6 IDS PDE6H RRH PLCL2 H4C1 RPS3A GNB3 ZNF614 AGGF1 INPP5B KCNMB2 BPNT1 RLBP1 EDA OR2B2 CCDC181 TPT1 SAA3P MED25 FBXO22 OR2J3 TCL6 KIR2DS4 DAB1
HIF3A CIAO1 MROH9 FRMD1 NPAP1 GPR75 OR2W1 OTUD4 LINC02249 ZIM2 KRT37 CFAP74 TRPM6 RPL7A CDX2 FRS3 GATA2 DYNC2LI1 GUCY1A2 OTOF STEEP1 HS3ST3B1 ANKRD26 OR1F2P RPS15

Down-regulated or lower (300):
ICAM5, MGAT5, VPS16, OTUD7B, TRIM26, CCNK, MEX3D, ITGB1, ZNF81, NDST4, MSX2, EVPL, NBR2, ABCA12, CFAP410, TEX28, SCNN1D, S1PR4, EMC3, MGC13053, MYL10, AVPR1B, NEUROD6, SPATA1, LRRC8E,
GRIN2B, NCAPH2, BMS1, XIAP, MUC6, CNGB1, EPHA5, ZNF639, NEU2, LHX5, ZSCAN12, RBBP9, SHMT1, VENTXP1, RAD21L1, CACNA1E, CDKL5, RYK, TRPC2, ZNF442, WIZ, SARDH, SDK2, PYGO1, CHRND,
ZNF205-AS1, CYP2D6, TRAFD1, ECE1, OGFR, MSH4, APOL2, IBSP, FOXD2, ZIC4, KCTD2, SERPINB13, KRT36, DLG1, APC2, RAB3GAP2, NUDT18, S100A13, STXBP2, RFX1, NAP1L4, SMAD5-AS1, AGRP, HDAC6, HROB,
FOXC2, BLVRA, HS6ST1, STAT2, CDADC1, ZNF460, MYH7B, ADRA1A, PPARA, SSX5, GH2, ZNF771, NFKBIL1, RASAL2, DOC2B, PUF60, ZNRF4, USP33, TAS2R7, TECTA, COTL1, TSSC4, SGK2, SHH, OSBP2,
RPN1, OR2B6, HOXB3, PKD2L2, GFOD3P, FZR1, FLJ21369, GIT1, SBNO1, IFIT5, TOLLIP, GLI3, CNTN6, SERGEF, MTNR1B, YJU2, TSPY1, CRYGC, KCNJ4, GTF2A1, F7, LMTK2, ZBTB7B, PLEKHH3, IGH,
TRPC3, TBC1D29P, NKX2-5, SENP5, UBE2B, KSR1, DOK3, SACK1E, ETV2, INSRR, BORCS6, GON4L, DGKQ, FAM215A, YPEL1, MON1B, ZNF8, LOC100288594, ADRB1, KIR2DL1, C14ORF56, ADAM3A, DCAF7, ARMC7, GRIN1,
MIF, H2AP, STAG3L1, HNRNPR, DECR1, PHAF1, SLCO5A1, CTDSP2, ANKS1B, MYH14, CHRNA4, SH2D4A, EFCC1, TTC38, MTHFR, SBF1, ID2B, LPAL2, DCAF15, IL10RB, H2BC14, RANGAP1, SMO, RBMS2, SAFB2,
OPRD1, FUT3, MLL4, RGR, MRPL41, OGG1, MSL3, ESPN, TIMELESS, SRRT, ADCY9, RAB9BP1, DBF4B, ZNF44, DOHH, OR3A2, NUP85, FOXA2, PRLH, ZC3H7B, FBXO40, DLX4, CYP2A7P1, CD2BP2, HFE,
SH2D3A, TAB1, AMELX, DNASE2, FETUB, DYNLT3, TP63, CDKN2D, GJA9, MTUS2, NFKBIB, SIM2, FBXW10B, EIF5, GPR45, MYL6, RGS9, ZBTB7C, SAFB, RHBDL1, DHX38, CDX4, TEDAR, CLCN4, DAG1,
MED9, HES2, ERC2-IT1, ALDOAP2, GDF15, ANGPT4, RAPGEF2, TNNI3K, PIK3R2, CTIF, TEAD1, ELP6, XYLB, MAGEC3, PARP1, FOXL1, HIF1A, EIF2B2, PHF20L1, INCENP, IL36R, KDM5A, AVIL, LHB, SOX14,
FLJ11292, LCAT, SCNN1G, PADI4, NFYA, IL22, JPH3, INSL6, CPLANE2, KCNQ4, PBRM1, PPIEL, UBQLN4, RAB27B, GPX5, PTPRS, CATSPERB, EIF5A2, NUP50, TMUB2, CDH7, EYA4, PKD2L1, HNF1A, PACC1,
VAC14, ECH1, IL17RC, EXTL3, GCM2, FAM32A, MXD3, FZD8, ZNF669, KNOP1, PTPN21, KCNV1, TNFAIP1, MBD3, LOC100130741, EVI5, PSMD4, CASK, CHMP4A, NPPA, MS4A2, TNFRSF10C, DGKE, APOC4, MAP3K20

Set: CASK knockdown 96h A549
